Perturbed factor: TP53 (DataSet_03_280)
Species: Homo sapiens
Database: KnockTF
Method: differential expression after knockdown or knockout of a transcription factor or cofactor; direction is not given

Most changed genes, in the source's order (500):
NLRP4, NDN, COL6A1, DOCK2, RPA4, MX2, DENND5A, PHLDA3, ITM2A, PLG, GDF15, CDKN1A, EFNA1, TKTL1, MAGEB2, PON2, RPL10L, HRC, H3C8, CYFIP2, HCLS1, SCARNA11, CFAP251, ST3GAL6, SDK2,
BEX3, RNU4ATAC, PCDH17, NLRP11, ASAP3, LOC338579, NPW, BTBD3, RASIP1, VWCE, OSR1, TMPRSS11A, RENBP, COL13A1, WASF3, HES2, GLRB, TNFRSF10B, ALPK2, PLK1, S100A8, MGAT3, RAB32, S100A4, TAC1,
ZMAT3, OR6C1, SOHLH2, RRM2B, CTSH, BEX1, AZGP1, TSPAN9, DDB2, CEL, NES, MOXD1, HBE1, SESN2, NOTCH1, KCNJ2, DAB2, GFOD1, FBXO6, CFD, ZNF239, PDIA2, IKBKE, TLCD3A, NECTIN4,
MAGEA9B, PGGHG, SPATA18, ABHD17C, HTR3C, LMNA, H2BC11, ZFHX4, MYL5, KBTBD11, RTP3, GBA3, H1-0, RPH3AL, RUNX3, PXT1, CACNG6, PLEKHF1, SCARNA14, SESN1, HELZ2, ATP1A2, CRIP1, ABCA13, ARL6IP1,
TMEM200A, STXBP6, OR10A5, EDA2R, HBD, LCE1B, ODAD3, ALDH3B1, SLC4A11, IFI16, ANKRD30A, FHL3, ARHGEF5, TSPAN33, DIAPH2, MIR1298, STEAP3, CCNB1, RRAS, LY6G6D, KRT17, TNC, PTPRD, FHDC1, CAMK1,
NKX2-5, IER3, SPR, SELENOM, TSPOAP1, MAOA, OPLAH, ZNF594, SPINK2, CAV1, GPX1, DEFB129, DRAM1, ALOX5, SNX19, SLFN11, MYADM, SNORA74B, HMMR, RGL1, MIR503HG, LOC338758, H2AC11, PPM1M, IL32,
CAPN2, DYNLT2B, AGT, LCE1A, KISS1R, NDUFB10, ULBP2, BUB1, SCARNA8, ZIK1, FXYD5, LAMA5, ZNF518B, CASZ1, TDRD6, ANKRD36B, MOCOS, UBTD1, SUSD1, CRH, SLC6A9, ENDOD1, IL13, CDC7, PHPT1,
OR3A3, PDE4B, FBXL22, GBP2, RPPH1, TSNARE1, COX7B2, TEK, HSPA1A, PSORS1C1, ZNF30, NFRKB, SNORA26, CYP4X1, TGFA, SERPINH1, SNORA79, VANGL2, UPK1A, DPEP3, CDCA3, LOC441666, BMF, LARP6, PLSCR3,
MIX23, ZNF682, ITGB7, CA14, STX3, APLP2, IER5L, CYP24A1, SPSB2, CORO1A, ABTB1, SERTAD1, APBB3, MX1, TNFRSF8, IMPA2, MIR639, WNT9B, SLC2A5, ADCY1, RUMY1, DPEP1, TP53INP1, PIF1, NR1H3,
RIN2, IL12A, KRTAP20-1, SYTL3, INSM1, MIR1200, MIR611, ARSA, EMILIN2, ASCL1, HOMER3, FGF2, LOC339535, EIF4E1B, SYT17, LOC401233, MXD4, NXPH2, FANCI, AHNAK, GUSBP15, DIP2C, GALR2, BTD, GINS3,
AMPH, MST1, SNORA57, ZIC1, S100A9, CDH18, PARM1, DCLK3, SNORA65, DCST1, IDUA, KLF1, PDZD8, BUB1B, KIF11, CPT1C, HAT1, RPS27L, NXN, ZNF815P, TK1, PCDHB3, SLC25A21, MYBPHL, TSPAN1,
GRK6, NXT2, ACSF2, THAP10, NRN1, ARHGEF6, TNFRSF1B, VEGFA, RNF148, LRFN3, GPR55, CHAC1, TMEM154, SAMD4A, F12, FAM174B, AURKA, TCP11L1, SCARNA13, DTL, ZBTB45, SLC16A10, CSPG4, TM7SF3, KISS1,
RNU11, B3GALT2, PPP1R13L, FZD4, SIGIRR, FLNA, HYAL1, MEIS3P1, STARD10, LOC283481, BEX2, ZNF626, GALNT1, CYP4F11, RFC3, TRIM5, SGSH, S100A10, PERP, BEX5, ACOT2, PIK3IP1, H3C10, MARVELD1, UBE2Q2,
PCK2, GRAMD4, ACSM3, INO80B, PCDHA11, TMCC3, IGFBP7, PLEKHH2, CITED1, BSPH1, SMPDL3A, NEUROD1, CEND1, SLC38A6, APOBEC3H, TAGAP, NUF2, CGB8, PTGS1, NINJ1, MMP11, JADE2, CMBL, CTRL, HS3ST3A1,
HYI, OR2W1, GJA1, MAGEB6, PAQR7, CHST1, CDCA7, RUMY4, ZNF185, OR4K14, RAPGEF4, TNFRSF14, BAX, INPP1, NUDT21, ZYX, WDR24, PIDD1, RHBDF1, VTRNA1-1, EN1, MIR373, SHROOM2, SIDT1, GSTA4,
BAG2, PRPS2, RAD1, SCD5, TXNL4B, TPP2, SSX2IP, SCRN2, CCP110, OR6B1, MIR1204, MIR638, TSTD1, DENND2D, RSF1, IL17F, GMNN, ACTL6B, ITPRIP, TMEM175, GPR137B, NUFIP1, CTH, SLC25A43, SNORD104,
MIR9-3, IFITM3, KRT78, ZSCAN10, QRICH2, HDAC6, UNC119B, ARMC5, PRICKLE2, SAT2, ATP9A, ELAVL1, EARS2, TMEM144, P4HA2, MIR1470, PABPC1L, SMNDC1, RFWD3, OR6N1, CX3CL1, FAT1, GGACT, PTTG3P, NUTM2A,
DUSP4, KPNA2, DHRS2, HLA-G, PALLD, SLC41A1, PIK3C3, MGMT, NDRG1, SPATA20, DUSP14, FMR1NB, IDH2, XPC, PRDM10-DT, ELOVL4, ZNF573, CERCAM, SCN7A, SASS6, ICA1, HLA-H, CYB5B, CYP2J2, MEPE,
MYB, BIRC5, EEF1AKMT1, HEY1, TIPIN, CCNE1, WIPF3, UCHL3, IGSF8, PDF, APH1B, OR6C70, RDM1, HLA-F, LOC440354, HSD17B6, SQSTM1, CD163L1, CENPN, TUBB8, SLC25A12, MTCH2, PMS2P2, ADCK5, LOC100130557,
COL9A3, TACC3, ANXA2, MT1X, PSMB9, KIF14, CLIC6, CGN, CA5B, ZSCAN12, SUSD6, CABP5, PLPP3, EMC8, LARS2, AMFR, AP1S2, CYP4V2, CA5BP1, DCTPP1, GPRC5D, MYO6, RAB30, SLC44A2, IMPA1
